# SIGLEC1

Organism: Homo sapiens
Source: Harmonizome dataset LINCS L1000 CMAP CRISPR Knockout Consensus Signatures
Set type: gene perturbation
Association: gene-gene associations by differential expression of gene A following perturbation of gene B
Measurement: gene expression by L1000 assay

sialic acid binding Ig-like lectin 1, sialoadhesin. This gene encodes a member of the immunoglobulin superfamily. The encoded protein is a lectin-like adhesion molecule that binds glycoconjugate ligands on cell surfaces in a sialic acid-dependent manner. It is a type I transmembrane protein expressed only by a subpopulation of macrophages and is involved in mediating cell-cell interactions. Alternative splicing produces a transcript variant encoding an isoform that is soluble rather than membrane-bound; however, the full-length nature of this variant has not been determined. [provided by RefSeq, Jul 2008] (NCBI Entrez Gene Database, 6614)

Increased expression (250):
ANO10, TM9SF3, LTF, PTK2, SIRT3, GRIA2, PUF60, GOLM1, UBE2S, SELL, TARP, SORD, SOX9, ID1, FABP7, GPM6B, P2RY14, CHI3L2, GZMA, XIC, CHPT1, EGR3, SFRP1, SIDT2, IL32,
AGR2, CDC20, JCHAIN, CD8A, RNF167, H1-0, MAGED1, NES, GZMK, EGR1, GZMB, ID4, PTCH1, ANXA3, RAD23B, EGR2, IL27RA, ATP8A1, PDZK1IP1, SLC39A4, MSX1, FTO, LY75, POLG2, CPVL,
GALNT3, ECI2, CH25H, ID3, NFATC3, SIAH2, LANCL1, PLAUR, AHI1, GANAB, IRF8, CSGALNACT1, CHD7, PGGHG, CALML5, ACTN1, SERPINB4, SEMA4D, ALDH2, ADCY3, SHTN1, SERPINA1, BTN3A2, IL2RB, PRMT1,
MYCL, GPR171, GRB14, TCTN3, RARRES1, FOSB, TSPAN8, TMEM135, AMDHD2, TNIK, CST3, UBL3, CCR7, DNMBP, PER3, COX15, LRIG1, HLA-DMB, ZDHHC6, PRKCA, GATM, TYRO3, H2AX, CXCL1, SLC22A4,
FCER1A, CD151, GPM6A, GABRP, ACE2, SCG5, IMPDH2, KLHL21, CST7, SLC7A5, ERAP2, ODC1, CXCL5, MRPS16, FLNA, WWOX, CD27, ITK, LRBA, RUFY3, GFAP, TCN1, CSTF2T, PRF1, DSG1,
HSPA4L, NOC3L, ALCAM, IL13RA2, ASNS, MED13L, CCNB1IP1, KRT1, NUDT4, PRPF19, ARID4A, TBX3, CYC1, DRC9, GPATCH8, MICU2, MICAL2, ACSL5, IER2, DHRS11, CXCL13, ERC1, FGF13, TSC22D1, ENTPD1,
PLP1, RETREG3, CCSER2, BOP1, NCOA4, TRAT1, NDRG3, GLIPR1, PSMD3, HAUS4, HMGCS2, NEDD4, C1QA, ABITRAM, MSL1, SRSF6, NKG7, NR4A1, CA2, MEPCE, DLK1, ORC5, AKAP11, DCAF8, CRTAM,
BCL11B, CTSC, LIPT1, GDI2, KRT10, SLC19A2, IGF1, IRS2, GAB2, SIK3, HEY2, LIPG, UGT8, SULT2B1, OLFM4, VWF, IGFBP4, SLF2, SPOCK2, KIF1B, MTMR11, PEX12, CCN2, ELAPOR1, SULT1C2,
KLRK1, APPL1, PDE4D, CCDC47, TBC1D12, CCL4, QKI, H1-10, DIRAS3, FLNB, SUCLG2, GIMAP4, SLC46A3, CD2, CDC37, RHOB, DNAJC24, OXSM, SLC4A1, ZSCAN31, CIT, ANXA6, LEF1, OTULINL, CTNNA2,
HTATIP2, SLC26A3, ACTB, MARCKSL1, CD70, MXRA7, PLCE1, CD247, ITGAL, AKR1B10, STK17A, EXTL2, GPAA1, UBE2M, TARBP1, CD3D, GPR183, TCF7L2, C1S, CSRP3, SHLD2, ADCY7, FRAT2, DGAT1, DIXDC1

Decreased expression (250):
DNMT3A, GLOD4, S100A8, CASP2, TIMP3, THBS2, IPO13, TIMM22, GAPDH, GREM1, S100A9, AKR1C2, RPS4Y1, PEG10, GPNMB, AKR1C1, ACAT2, IFI6, ASS1, CXCL14, ADM, INA, BTF3P11, PLEKHM1, HSPA1A,
SGCE, PPP1R3C, ADIRF, HTRA1, CD9, CSRP2, KRT23, WASF1, KIAA0930, SCGB2A1, THBS1, TWIST1, TGFBR3, DDX3Y, ZNF395, RTN2, CTSD, FST, EIF5A, PDGFRL, AKR1C3, CRABP2, ARHGAP32, SSPN, KRT13,
ISYNA1, FABP4, GADD45A, LOX, CXADR, L1CAM, CLCA4, CYP4B1, PLPPR4, SERPINA5, RGS16, FBLN1, ADH1B, MGLL, SCGB1D2, ANXA1, CYB5A, KRT19, MEIS2, ADAM9, DDX21, MAB21L1, MFAP5, ASPN, PCK1,
EIF1AY, PERP, NXN, DPYD, MN1, PAPSS2, LPAR1, GULP1, GRB7, SDC1, IL1RN, SLC6A8, BPIFA1, TFPI2, ANXA4, PLA2G4A, PPL, DCN, MAOA, RARRES2, KDM5D, FN1, TES, AHR, CEL,
NT5E, POSTN, FGG, ALB, BHMT, STX3, FTH1, PIK3CA, GNG11, SERPINF1, TXN, DYNLT1, ST3GAL1, IGFBP5, HK2, PPP1R1A, HILPDA, ATP2B2, ACKR3, EGFL6, PYCARD, COLEC12, AHNAK2, MX1, SLCO3A1,
KCNS3, SHB, ZNF423, H1-2, CP, DEPP1, SDC2, SPRR3, IL1B, MKNK2, FKBP1B, CCL20, GPX2, GALNT14, TMEM158, DHRS9, XAF1, C14orf132, PXDN, CEMIP, ISG15, HSD17B2, TDRD12, VPREB3, IGF2BP3,
RGL1, F3, SLC35D1, BEX1, TTC9, KPNA6, SWAP70, IFIT1, ANGPT1, NDUFA6, CAMK2B, H1-3, KIF1A, ACOT13, INSM1, ORC1, EMX2, ARHGAP29, FHL1, CCN5, MX2, CTSZ, CIAO3, RND3, RSAD2,
ELOB, CEACAM7, OPHN1, LITAF, HNRNPL, AQP3, MRPL18, VTCN1, GUSBP3, COL10A1, CLEC3B, HABP2, VSNL1, PLXNB2, BCAT2, DOK5, EPB41L1, ADORA2B, KIAA0040, MBD2, ASB8, CYP17A1, SLC38A1, CRABP1, TSPO,
ROBO1, PKD2, HDAC9, LRP8, UBE2B, EMP2, GPRC5A, ENPP1, TRIM2, FOXF2, PHACTR1, HOXD1, FUT1, H2BC5, VAV3, GLUL, CHRNA3, GSTM3, CDKN1A, CTSA, BBOX1, MME, CA4, NPAS2, GAS1,
PRSS12, SNX7, LRRFIP1, FXYD3, CA12, RECK, CYB5R3, SMYD3, PLXNA1, CALD1, GDPD3, AMIGO2, PCOLCE, P4HA1, KCTD12, FOXD1, IGLL1, DPP4, PELI1, FBN2, CAMK2N1, ARL4C, FLOT1, PIEZO2, MB

Link: https://ncbi.nlm.nih.gov/gene/6614
